CRCGN016_MCF10A.WT.HP_24H:J02
Homo sapiens, Harmonizome dataset Carcinogenome Chemical Perturbation Carcinogenicity Signatures

tiabendazole 33.82 um perturbation at 24 h in MCF10A.WT.HP (Carcinogenome)

Set type: small molecule perturbation
Association: gene-small molecule perturbation associations by differential expression of gene following small molecule perturbation
Measurement: gene expression by L1000 assay

Increased expression (16):
- SUV39H1 (SUV39H1 histone lysine methyltransferase)
- VAV3 (vav guanine nucleotide exchange factor 3)
- ST3GAL5 (ST3 beta-galactoside alpha-2,3-sialyltransferase 5)
- INPP4B (inositol polyphosphate-4-phosphatase type II B)
- RRS1 (regulator of ribosome synthesis 1)
- STAP2 (signal transducing adaptor family member 2)
- MAMLD1 (mastermind like domain containing 1)
- CNPY3 (canopy FGF signaling regulator 3)
- ABCF1 (ATP binding cassette subfamily F member 1)
- DCUN1D4 (defective in cullin neddylation 1 domain containing 4)
- C5 (complement C5)
- SLC25A13 (solute carrier family 25 member 13)
- ZNF589 (zinc finger protein 589)
- KLRC1 (killer cell lectin like receptor C1)
- ARAF (A-Raf proto-oncogene, serine/threonine kinase)
- ETS1 (ETS proto-oncogene 1, transcription factor)

Decreased expression (16):
RPIA, CRK, UBE3C, GDF15, HEATR1, GTF2E2, ARID4B, PSIP1, LRP10, SERPINE1, SARAF, MT1X, TLE1, GSR, MAP4K4, CD151
